Gene set: Galnt14-Depleted Galnt14 Lm2 Par GSE72111 3
Species: Homo sapiens
Database: Enrichr library RNAseq Automatic GEO Signatures Human
Study: GSE72111
Set type: genes differentially expressed between conditions of a GEO RNA-seq study

Up-regulated or higher (249):
ACAT2, IGFBP4, PAG1, ATF1, MGST1, STRAP, KHDRBS3, PTPRE, YBX3, RPS24, GEM, WDR72, SNAPC1, RPL7, MRPL46, TFAP2C, NQO1, LCP1, MSMO1, FAM241A, RHNO1, KLHL42, ATF4, MORF4L1, TLR4,
SF3B3, GJA1, DCLK1, LAMC2, NEDD4, RAB30, RCCD1, BLM, MT2A, PSMD7, CEBPG, WBP11, PFKM, RHOF, VIM, THAP12, ADM, RPS17, ANXA1, STC1, FDPS, ZBTB25, DSG2, SCN5A, NECTIN1,
BTF3, CCT2, WFS1, SYNE1, BMI1, HLA-DRA, ZFAND1, EP400, MYEF2, CD59, ANTXR2, GINS4, HNRNPA1, CPVL, FANCI, FSCN1, CLMP, GFPT2, PARP8, VPS13B, RBM8A, POLR2A, LAMA5, COL6A2, MEF2A,
PNMA2, MMAB, RAP1B, ARHGDIB, GLRX, G0S2, ESAM, DMKN, RFWD3, ADGRL2, COTL1, AP1M2, IQGAP1, TMSB4X, WDR73, NCEH1, CDK4, TFRC, ROBO1, FGF5, FOXA2, MERTK, ANK2, ZNF185, PPARG,
LAPTM5, ZBTB1, PSAT1, SHMT2, COL6A1, RP11-382A20.3, TMEM106C, PTTG1IP, BCAR3, DOCK10, KRT81, DDX21, ENG, FHL1, ACSS3, NIP7, HNRNPH3, DUSP1, SLC16A7, SPRY4, HMGB3, CFH, MGLL, SLCO4C1, WWTR1,
SLC16A2, EMP2, SPNS2, MLPH, TM4SF1, VCL, LDHB, CELF2, COL1A1, MRPL51, SMTN, F2RL1, ZFP36L1, AARS1, PHGDH, DHCR7, SH2B3, RBM24, FLRT2, GLIPR1, XPOT, KARS1, DUXAP9, SPARC, TICRR,
RPL41, SQLE, RPL7A, IL18, TENM1, MT1E, RPS2, MLKL, OGT, HOMER2, RECQL, PLAU, PRC1, NSDHL, CELSR1, EIF4B, EMB, COL13A1, KIFC3, PA2G4, ZNF592, NGRN, NACA, LPAR1, MSI2,
IDS, APBB1IP, EMP1, CRYBG1, AMIGO2, CRADD, RPL6, AKAP12, SRGN, PDE8A, UTP4, DUSP4, PARP1, CSTF2T, EREG, INSYN2B, IDI1, TMEM154, SAT1, SOX4, CYB5B, MARS1, ETV1, DNMBP, UBASH3B,
M6PR, SLCO4A1, CYP51A1, MT1X, FDFT1, POLG, SLCO1B3, TMEM97, LGALS8, RPS26, GAPDH, SERPINE2, PPP2R2C, DUSP5, EEF2, VIPR1, SELENOS, WNT7B, AHNAK2, MCL1, RASSF8, SLC38A1, NUP107, LRRC8C, HMGA2,
LDOC1, DYNC1H1, CASP4, SH3PXD2B, FKBP10, RPL15, HMGCR, RAN, MCTP1, GPR153, PDCD4, FADS2, RACK1, CSGALNACT2, C2CD5, AL589743.1, ADGRG1, BCAR1, NUDT21, S100A2, CSF3, HMGCS1, PTGES, RBMS2

Down-regulated or lower (250):
ADAM10 ADAMTS12 ADAMTS15 ADD1 ADGRF5 AFAP1 AFAP1L2 AFDN AGPAT1 AGPAT3 AK4 AKR1B1 ANKRD12 AP000769.1 APCDD1L ARHGAP32 ARHGAP35 ARHGEF12 ARHGEF5 ARNT2 ATP10D ATP11A ATXN1 BCL2L11 BIRC3
BMP4 BMPR2 BST2 C11orf24 C6orf132 C6orf62 CALB2 CALM2 CALU CASK CAV1 CAV2 CAVIN2 CD2AP CD82 CD99 CDA CDC50A CDK16 CDK6 CDON CDR2L CEMIP CLIP4 COL12A1
COL5A1 CPD CPOX CREB3L2 CTSD CTSZ CYBRD1 CYP1B1 DAAM1 DAB2IP DDR1 DDX60L DEK DKK1 DNAH2 DUSP10 ECM1 EDIL3 EFEMP1 EHBP1L1 EHF EIF2S3 ELK1 ENDOD1 ENPP1
ERCC6 ETS2 F3 FAM114A1 FAM3C FAM3C2P FAT3 FAT4 FKBP5 FN1 FOSL2 FOXP4 FZD7 GALNT14 GATA6 GCNT2 GFPT1 GLS GLUL GSN GSTM4 GTF2IP4 GULP1 HECTD3 HEG1
HIVEP3 HLA-A HLA-B HLA-C HLA-E HMGN2 HS3ST3B1 HSPG2 HTRA1 HUWE1 ICAM1 IGFBP7 IL7R ILRUN ITGA6 JAK1 KDELR1 KIAA1217 KIF4A KLHDC3 KRT19 L1CAM LAPTM4A LAYN LIMK1
LITAF LMAN1 LOX LPIN2 LRIG1 LRRC61 LRRK1 MACF1 MAP4K4 MATN2 MBNL2 MBOAT7 MBP MED14 MELTF MICAL2 MKRN1 MMP24OS MORC4 MT-CO2 MT-CYB MT-ND5 MTCH1 MTCL1 MTUS1
MYADM MYEOV MYH10 MYL12A MYL12B MYLIP MYO18A NBAS NDC80 NEDD9 NEGR1 NFE2L3 NFKBIE NHSL3 NNMT NRP2 NUAK1 NUP205 OPHN1 OSBPL3 P3H1 PARD6B PARP12 PBX1 PCYOX1
PDE4DIP PDIA4 PEX6 PHC2 PHF10 PIM1 PLEKHA7 PMAIP1 PPME1 PPP2R5D PPP4R1 PRNP PTPRJ PTPRM RAB11FIP5 RALBP1 RBBP4 RBM47 REPIN1 ROR1 S100A4 SELENON SEMA5A SERINC2 SERPINB6
SERPINB9 SH3BGRL3 SHROOM3 SLC2A1 SLIT2 SMCHD1 SORCS2 SRPK1 SRSF4 STK38 STS STX3 SUMF2 TACSTD2 TAGLN2 TAP1 TAPBP TCAF1 TEAD3 THBS1 TIMP1 TINAGL1 TMEM63B TNFAIP2 TNFSF10
TRAM2 TRIB2 TUBB TWSG1 TXNDC5 TXNIP TXNRD1 TYMS UACA UBA1 UBE2H UCP2 USP14 VAMP8 VAPA WDR1 WDTC1 WWC1 WWC3 YES1 ZBED10P ZBTB38 ZFAND3 ZNF175 ZYX
